LJP007 HEPG2 24H-amuvatinib-10
Homo sapiens, Enrichr library LINCS L1000 Chem Pert

Set type: genes differentially expressed after treatment with a drug or compound
Resource: https://clue.io/

Up-regulated or higher (120):
- RHOC (ras homolog family member C)
- PLAUR (plasminogen activator, urokinase receptor)
- FOSL1 (FOS like 1, AP-1 transcription factor subunit)
- MAP1B (microtubule associated protein 1B)
- TXNRD1 (thioredoxin reductase 1)
- LRP10 (LDL receptor related protein 10)
- CD58 (CD58 molecule)
- TM4SF1 (transmembrane 4 L six family member 1)
- SLC7A11 (solute carrier family 7 member 11)
- SLC30A1 (solute carrier family 30 member 1)
- ACVR1 (activin A receptor type 1)
- CCN2 (cellular communication network factor 2)
- CTSB (cathepsin B)
- TOMM34 (translocase of outer mitochondrial membrane 34)
- AREG (amphiregulin)
- HOPX (HOP homeobox)
- WARS1 (tryptophanyl-tRNA synthetase 1)
- EMP3 (epithelial membrane protein 3 (MAM blood group))
- SRC (SRC proto-oncogene, non-receptor tyrosine kinase)
- KLF2 (KLF transcription factor 2)
- AEBP1 (AE binding protein 1)
- TIMP1 (TIMP metallopeptidase inhibitor 1)
- AKR1C3 (aldo-keto reductase family 1 member C3)
- BAG2 (BAG cochaperone 2)
- ITGA5 (integrin subunit alpha 5)
- PRNP (prion protein (Kanno blood group))
- CTSL (cathepsin L)
- VAT1 (vesicle amine transport 1)
- INHBA (inhibin subunit beta A)
- RAP1GAP (RAP1 GTPase activating protein)
- NQO1 (NAD(P)H quinone dehydrogenase 1)
- LIF (LIF interleukin 6 family cytokine)
- S100A6 (S100 calcium binding protein A6)
- GLRX (glutaredoxin)
- HBEGF (heparin binding EGF like growth factor)
- KRT81 (keratin 81)
- GPRC5A (G protein-coupled receptor class C group 5 member A)
- PDZD8 (PDZ domain containing 8)
- TGFBR2 (transforming growth factor beta receptor 2)
- CAPN2 (calpain 2)
- AKR1C1 (aldo-keto reductase family 1 member C1)
- RNF19B (ring finger protein 19B)
- PYGB (glycogen phosphorylase B)
- CLTB (clathrin light chain B)
- MAPK13 (mitogen-activated protein kinase 13)
- LAMP5 (lysosome associated membrane protein 5)
- SLC7A1 (solute carrier family 7 member 1)
- CERS6 (ceramide synthase 6)
- MAMLD1 (mastermind like domain containing 1)
- MOCOS (molybdenum cofactor sulfurase)
- SERPINB1 (serpin family B member 1)
- MVP (major vault protein)
- S100P (S100 calcium binding protein P)
- TGFA (transforming growth factor alpha)
- DUSP5 (dual specificity phosphatase 5)
- GRB10 (growth factor receptor bound protein 10)
- CCND1 (cyclin D1)
- CD55 (CD55 molecule (Cromer blood group))
- SPATS2L (spermatogenesis associated serine rich 2 like)
- GLS (glutaminase)
- MTHFD2 (methylenetetrahydrofolate dehydrogenase (NADP+ dependent) 2, methenyltetrahydrofolate cyclohydrolase)
- FOSL2 (FOS like 2, AP-1 transcription factor subunit)
- CRISP3 (cysteine rich secretory protein 3)
- APOD (apolipoprotein D)
- GALNT7 (polypeptide N-acetylgalactosaminyltransferase 7)
- FHL2 (four and a half LIM domains 2)
- KCNN4 (potassium calcium-activated channel subfamily N member 4)
- SRPX2 (sushi repeat containing protein X-linked 2)
- AKR1B10 (aldo-keto reductase family 1 member B10)
- HMGA1 (high mobility group AT-hook 1)
- NNMT (nicotinamide N-methyltransferase)
- ISG20 (interferon stimulated exonuclease gene 20)
- PDGFA (platelet derived growth factor subunit A)
- IER3 (immediate early response 3)
- GREM1 (gremlin 1, DAN family BMP antagonist)
- S100A11 (S100 calcium binding protein A11)
- YARS1 (tyrosyl-tRNA synthetase 1)
- ACTN1 (actinin alpha 1)
- PHLDA1 (pleckstrin homology like domain family A member 1)
- MICAL2 (microtubule associated monooxygenase, calponin and LIM domain containing 2)
- TGM2 (transglutaminase 2)
- DUSP6 (dual specificity phosphatase 6)
- TRIM8 (tripartite motif containing 8)
- ARHGEF2 (Rho/Rac guanine nucleotide exchange factor 2)
- SMAGP (small cell adhesion glycoprotein)
- SFN (stratifin)
- SLC44A4 (solute carrier family 44 member 4)
- LGALS1 (galectin 1)
- IL6ST (interleukin 6 cytokine family signal transducer)
- SERPINE2 (serpin family E member 2)
- SERPINA3 (serpin family A member 3)
- NT5E (5'-nucleotidase ecto)
- AKR1C2 (aldo-keto reductase family 1 member C2)
- LCN2 (lipocalin 2)
- SERPINE1 (serpin family E member 1)
- ITGA6 (integrin subunit alpha 6)
- NOS3 (nitric oxide synthase 3)
- KRT7 (keratin 7)
- INPP1 (inositol polyphosphate-1-phosphatase)
- PHLDA2 (pleckstrin homology like domain family A member 2)
- MAST2 (microtubule associated serine/threonine kinase 2)
- EGR1 (early growth response 1)
- KRT18 (keratin 18)
- TGFB1I1 (transforming growth factor beta 1 induced transcript 1)
- MAPKAPK2 (MAPK activated protein kinase 2)
- DSE (dermatan sulfate epimerase)
- SQSTM1 (sequestosome 1)
- COL10A1 (collagen type X alpha 1 chain)
- SIK1 (salt inducible kinase 1)
- ITPR3 (inositol 1,4,5-trisphosphate receptor type 3)
- ENG (endoglin)
- CAPG (capping actin protein, gelsolin like)
- MAFF (MAF bZIP transcription factor F)
- WT1 (WT1 transcription factor)
- EPRS1 (glutamyl-prolyl-tRNA synthetase 1)
- ABCC3 (ATP binding cassette subfamily C member 3)
- SOX4 (SRY-box transcription factor 4)
- USP6NL (USP6 N-terminal like)
- CEACAM6 (CEA cell adhesion molecule 6)
- MMP7 (matrix metallopeptidase 7)

Down-regulated or lower (78):
ADH1B, ADH5, ANP32A, AURKB, BIRC5, C14orf132, C4BPA, C6orf62, CADM1, CALM3, CCNA2, CD36, CDH1, CEBPA, CYB5A, DHRS2, DMD, DUT, ENPP2, EXT1, FADS2, FDFT1, FGFR2, GATM, GGH,
GINS1, GINS2, GJA1, GLUL, GNG11, GPC3, GPM6B, HEY1, HMGCS1, HMGN3, HP, HSPA2, IDI1, IFIT1, IGL, JCHAIN, KIF20A, LIG1, LSS, MARCKS, MCAM, MCM3, MCM5, MPC2, MREG,
MSH2, MSMO1, OAZ2, P3H2, PKIA, PKP1, PLK1, PPP2R1B, PXMP2, RAD21, RAD23B, RFC3, SCD, SKP2, SORBS3, SORL1, SOX11, SPARC, SQLE, SRSF1, SRSF7, TK1, TMEM97, TMPO, TNS3,
TP53TG1, TYRP1, XIST
